Organism: Homo sapiens
Source: Enrichr library L1000 Kinase and GPCR Perturbations
Set type: genes differentially expressed after knockdown, knockout, mutation or overexpression of the named gene
Resource: https://clue.io/

Up-regulated or higher (300):
AAK1, ABCF2, ACVR1B, ADAM18, ADAM3A, ADAMTS7, ADAMTS8, ADCY8, ADGRF1, ADRB1, AFF4, ANKRD26, ANKRD55, ANP32CP, AP5S1, APAF1, APBB1, ARAP1, ARHGAP28, ARNT2, ARRB1, ASCL1, ASH1L, ATF7, ATP2B3,
AZGP1P1, BAZ2A, BCL2L10, BMP3, BRD8, BRF1, BRINP2, C13ORF41, C1QL1, C22orf31, C5AR2, CABP1, CACNA1B, CACNA1E, CADM4, CAPN10, CARD10, CCDC70, CCDC85B, CCNF, CD300C, CDK13, CDKL5, CELSR1, CFAP410,
CHEK2, CHRNA6, CIITA, CLDN11, CRHR2, CRTC1, CSF3, CSNK1G1, DBP, DLG4, DLGAP1, DNM1, DNM2, DTNB, DYRK1B, EPB41L1, EPO, ESRRA, ETV6, F10, FABP2, FAM110D, FAM182B, FASTKD4, FAT1,
FBXO22, FN3K, FOXB1, FOXC2, FOXD2, FOXD3, FRMPD4, FSHB, FUT7, FZD9, FZR1, GABRR1, GCM1, GH2, GHSR, GJA9, GLRA1, GLRX3, GMEB2, GOLGA2P5, GOLGB1, GPATCH4, GPR135, GPR32, GSK3A,
GTPBP1, GUCY1A2, HABP4, HCRTR1, HDLBP, HIC1, HOXA2, HOXB3, HOXD10, HOXD13, HOXD9, HPCAL4, HSD17B14, HTR7P1, HTT, HUNK, HUS1, HUWE1, ID2B, IFNA6, IGF1R, IGH, IL12RB1, KAZALD1, KCNC2,
KCNC4, KCNH1, KCNH6, KCNV1, KIAA0509, KIR3DX1, KLK14, KNL1, KRTAP4-7, L3MBTL1, LAMA1, LAMB4, LBX1, LFNG, LHX6, LIM2, LINC00588, LOC100129648, LOC100130741, LOC145678, LOC441601, LRIT1, LTB4R2, LY6G6E, MADD,
MAP1S, MAPK8IP2, MAU2, MBNL2, MCF2, MIEF1, MIP, MLL4, MLST8, MMP24, MOS, MRNIP, MTERF4, MTHFR, MTMR8, MUC8, MXD4, MYCNOS, MYO10, MYO5A, MYOM2, NBR2, NCOR2, NDOR1, NDUFAF5,
NECTIN1, NEU2, NF2, NFKB2, NIN, NKX2-5, NKX2-8, NOX5, NPAS1, NPHS1, NPPA, NRG2, NSD1, NUMA1, OGFR, OPRD1, OPRM1, OR2H2, OR3A2, OSBPL7, OTUD7B, PACC1, PAX3, PAX4, PCDH1,
PCDHA2, PDE6A, PDX1, PDZD7, PHF24, PI4KB, PIGR, PIK3R2, PIK3R4, PLEKHH3, POLL, POU6F1, PPARD, PPARG, PPIP5K1, PPP1R37, PRDM16, PRKAG2, PRKN, PRODH2, PRRG2, PSD, PTDSS2, PTPRT, RASSF7,
RFX5, RNF126P1, RORB, RPL27, RPL9, RPS12, RPS3A, RRP1, RS1, RUNX2, RXFP3, SAA3P, SEMA3D, SERGEF, SETDB1, SEZ6L, SLC13A2, SLC14A2, SLC18A1, SLC18A3, SLC22A13, SLC22A6, SLC22A8, SLC49A3, SLCO5A1,
SMAD6, SNRNP35, SNX29P2, SOAT2, SOCS3, SPTBN4, SSX5, ST8SIA3, TAF4, TAOK2, TBKBP1, TBX4, TBX5, TBX6, TBXA2R, TECTA, TEF, TFCP2, THRA, TLE6, TNNI3K, TNR, TPT1, TRAK1, TRGV5,
TRIB3, TRPC6, TSKS, TUBGCP2, UBE2I, UBTD1, UBXN1, VAC14, VENTXP1, VILL, VPS53, WNT16, WNT2B, WNT8B, ZBTB7A, ZBTB7B, ZBTB7C, ZNF263, ZNF277, ZNF335, ZNF41, ZNF589, ZNF771, ZNRF4, ZSWIM1

Down-regulated or lower (300):
IL24, AQP6, PRPF31, SNORA21, ARHGEF38, LY6G5C, HBS1L, HFE, ONECUT1, BRCA1, CNOT9, ABCD4, FDPS, LOC100131825, LYPLA2P1, COMT, CRYGB, SLC5A4, REG1CP, KCNIP2, EFR3B, ART1, NFYA, PHF8, IQCK,
CZIB, SLC25A21, FIRRM, ACTR5, DNMT1, STIL, POLD1, ZNF235, FANCA, DBF4B, FAM66D, SLC25A30, LOC100507284, PCDHB8, TACR1, DSCR4, PGGT1B, RANBP10, RFWD3, TAS2R13, PNLIPRP1, ALK, KIR2DL1, OR7E19P, PLA2G2F,
NR6A1, PGRMC1, MYOC, TMEM127, TAAR3P, C4BPB, BTNL2, PSG11, NKX3-1, TUBD1, FPR1, MCM9, CMKLR1, KRT38, DDX28, CETN1, PKLR, NGLY1, HOXC11, CHRM2, TAF1A, LOC100507619, HTR1F, LOC729164, TRAIP,
CYTH4, ZNF507, CBLB, RGSL1, DRG2, MMACHC, SLC39A9, HOXC8, DDX19A, PZP, CTPS2, HLCS, AHCTF1, VPS16, MASP2, CCDC30, SLC19A1, PPP4R1, HOXC5, DNAH2, UBQLN3, KRT32, ADIPOR1, RABEPK, CLDN17,
ZNF692, PCDHA9, DHODH, CYLC2, ZMYM6, GPR12, DEFB126, H2BC17, COLEC10, EID1, ACAD10, ENOX2, ZNF180, INHBC, PVRIG, WRNIP1, WRAP73, WRAP53, ADAM19, RECQL5, G6PC2, ICMT, OCLM, NPY4R, FAABTP,
UCHL5, TRHR, POU4F2, PTPRJ, FRMD4A, OR2S2, CRISP1, MRPS16, GART, TAS2R3, NTSR1, HCG4B, OR12D3, GOLGA6A, CRK, EPM2A, RAD51B, ZSWIM8, CYSLTR2, INS, IRAK4, CSK, LOC100131510, TCOF1, GALE,
HEMK1, GAS2, NDUFAF7, CYP20A1, TXNRD3, NCOR1, VPS45, H1-6, KIR3DL1, RIBC2, BTRC, FRK, TTPA, MOCS3, RGS6, IGHG1, TOP3A, BIRC5, CYP2C19, KLF12, IFNA14, POLR1G, H2AC4, LCAT, RO60,
SHMT1, ASB1, PRAMEF12, RNFT1, IMPG2, FOLR2, GPLD1, IRGQ, CYP3A43, HS3ST3B1, ZBTB25, PCDHB6, DIPK2B, L2HGDH, KRT37, SH3TC2, BBLN, RPGRIP1, THOC1, MCM3, PARD6B, NR1I3, FGF22, KAT8, LCT,
KIAA1654, ZNF8, ELK4, ERI2, DIAPH2-AS1, PCDHB13, PSMD7, MCHR1, MTNR1A, OPRL1, TRADD, CUZD1, HOXC13, RNF185, NUDT7, OR1F2P, TERF2IP, CCHCR1, FAM114A2, PARVA, RPS14, KLRD1, MTOR, SCIN, NF1,
GNAT3, XPNPEP3, FMO4, FOXE3, TGFBRAP1, TACR2, MC5R, DNAJA4, FGF16, ARF6, SIGLEC1, GML, DLGAP2, LINC00574, DISC1, MTHFSD, YIPF1, DCAF17, SLC67A2, RFX3, PRY, RBM48, TYMS, POLR1E, USP22,
MPP3, SH3GL3, TLR6, ADORA3, PLA2G2E, MRPS11, TNFRSF21, FRMD8, OR5I1, ZNF197, RAB3D, OR2H1, ST7L, DHRS12, AMIGO2, MED20, ZNF280B, PPM1E, TAAR5, CTC1, PDE1C, NSFL1C, PRKACG, CHRNA10, ZNF764,
HEMK2, TTLL4, CACNG5, ZNF574, RFPL3, PRPS1L1, EDA, RDH8, ONECUT2, KRIT1, UNC45A, ARK2N, GPR50, BRWD1, MYBPC3, HTR3B, IL1RAPL2, TSR1, NME1, H3C6, OR10J1, LRRC37BP1, SAMD4A, IKZF2, SHOX

Gene list: CLK3 knockdown 96h HCC515
